# BRD-K70792160_Akt inhibitor X_HA1E_6.0_h_24.0_um

Organism: Homo sapiens
Source: Harmonizome dataset LINCS L1000 CMAP Signatures of Differentially Expressed Genes for Small Molecules
Set type: small molecule perturbation
Association: gene-small molecule associations by differential expression of gene following small molecule perturbation
Measurement: gene expression by L1000 assay

Increased expression (23):
TKT, AQP3, LAPTM5, CCDC28A, GABRP, FTH1, PERP, NT5DC2, GLRX, PLPP3, G0S2, FDFT1, ETV1, FABP4, PBXIP1, INSIG1, HMOX1, CCL5, S100A9, NGRN, SQSTM1, NR2F1, HBP1

Decreased expression (24):
- 1060P11.3
- BAZ1A (bromodomain adjacent to zinc finger domain 1A)
- BEX1 (brain expressed X-linked 1)
- CCN1 (cellular communication network factor 1)
- CDC25A (cell division cycle 25A)
- CXCL14 (C-X-C motif chemokine ligand 14)
- DDX21 (DExD-box helicase 21)
- DLC1 (DLC1 Rho GTPase activating protein)
- EFNB2 (ephrin B2)
- EGF (epidermal growth factor)
- ENPP2 (ectonucleotide pyrophosphatase/phosphodiesterase 2)
- F2RL1 (F2R like trypsin receptor 1)
- FCHO1 (FCH and mu domain containing endocytic adaptor 1)
- FOSB (FosB proto-oncogene, AP-1 transcription factor subunit)
- GADD45B (growth arrest and DNA damage inducible beta)
- JUN (Jun proto-oncogene, AP-1 transcription factor subunit)
- KLF6 (KLF transcription factor 6)
- LAMP5 (lysosome associated membrane protein 5)
- MOK (MOK protein kinase)
- NFKBIA (NFKB inhibitor alpha)
- PTGER4 (prostaglandin E receptor 4)
- RRS1 (regulator of ribosome synthesis 1)
- TUFT1 (tuftelin 1)
- ZW10 (zw10 kinetochore protein)
